CRCGN014_HEPG2_24H:F24
Homo sapiens, Harmonizome dataset Carcinogenome Chemical Perturbation Carcinogenicity Signatures

theophylline 40.4 um perturbation at 24 h in HEPG2 (Carcinogenome)

Set type: small molecule perturbation
Association: gene-small molecule perturbation associations by differential expression of gene following small molecule perturbation
Measurement: gene expression by L1000 assay

Increased expression (50):
UBQLN2, P4HTM, ADRB2, HOXA10, ABHD6, DHX29, DYNLT3, MAP7, GPER1, NUDT9, CHN1, TATDN2, TIMM22, SYNE2, MSRA, PPP1R13B, HOXA10-HOXA9, IKZF1, DDX42, ST3GAL5, MNAT1, RELB, ANO1, HERC6, ADGRE5,
BZW2, ABCC5, NR3C1, IKBKE, PNKP, SFTPB, INPP4B, MLLT11, DYRK3, CYCS, AMDHD2, NOTCH1, CARMIL1, KIF5C, CASP2, STK10, CLSTN2, KCNK1, CCNA1, E2F2, PPARG, CHMP6, ATP11B, NOSIP, CD40

Decreased expression (41):
HSD17B11 ZNF586 COG2 CDKN1B LDHD PLK1 ST6GALNAC2 GOLT1B TLR4 PCCB OXA1L TWF2 GTPBP8 FGFR4 C2CD5 HAT1 TRIB3 UGDH DUSP6 CNDP2 GDF15 PPP2R3C ITFG1 ZDHHC6 DNAJA3
POLR2I RPIA DERA TARBP1 TNFRSF21 CDC20 FASTKD5 SLC7A5 LYPLA1 VCAN RRP12 THAP11 ABL1 FAIM CCDC86 CRELD2
